Organism: Homo sapiens
Source: Enrichr library LINCS L1000 Chem Pert
Set type: genes differentially expressed after treatment with a drug or compound
Resource: https://clue.io/

Up-regulated or higher (54):
ABCF2, ACTL8, AIF1, AOX1, APOBEC3A, APOBEC3B, APOE, ARID1A, ARMH3, ATP8B3, AVIL, C2CD5, CCKBR, CDHR1, CEP104, CEP97, CLCN3, CMPK1, CPNE3, CYP1A2, CYP2E1, DBH, HDC, HUNK, HUS1,
IGHA1, IL1R2, IMPG1, INO80B, IQGAP1, IQGAP2, ITGA10, ITGA4, ITGB1BP1, KDM4A, KRT31, MAPKBP1, MOG, OSBPL7, P2RY13, PAGR1, PID1, POGLUT2, PTK2B, SNX11, SPATA6, SPICE1, TAPBPL, TCTA, TIMP3,
TRPV6, UBR7, ULK2, YME1L1

Down-regulated or lower (47):
ABCA5 ABCA6 ACRV1 ADAMTS9 ADARB1 ADRB2 AHNAK ALDH18A1 AP1S2 APC2 ATP2B1 B4GALT7 BCKDK BCL10 BCR BMP3 CADM4 CCDC92 CCHCR1 CDK10 CDKN1B CHEK1 COLGALT2 COPS7B CORIN
DDX31 DHRS2 DNAI2 DNPH1 DPY19L2P2 DPYD ECEL1 EPB41L1 GUCY1B1 HMOX1 KLK13 KNOP1 LHCGR NFIB NRF1 PRB1 PTGES RALGDS RAP1GAP RASGRF1 SLC29A1 ZNF768

Gene set: CPC001 HA1E 24H-ly-165,163-10.0
